Organism: Homo sapiens
Source: Harmonizome dataset Tahoe Therapeutics Tahoe 100M Perturbation Atlas
Set type: drug perturbation
Association: gene-drug perturbation associations by differential expression of gene following drug perturbation
Measurement: gene expression by RNA-seq

Increased expression (100):
- AHNAK (AHNAK nucleoprotein)
- HSP90AB1 (heat shock protein 90 alpha family class B member 1)
- ITGA2 (integrin subunit alpha 2)
- EZR (ezrin)
- MACF1 (microtubule actin crosslinking factor 1)
- MYH9 (myosin heavy chain 9)
- LAMB3 (laminin subunit beta 3)
- LAMA4 (laminin subunit alpha 4)
- GPRC5A (G protein-coupled receptor class C group 5 member A)
- LAMC2 (laminin subunit gamma 2)
- SMAD3 (SMAD family member 3)
- TMSB4X (thymosin beta 4 X-linked)
- DSPP (dentin sialophosphoprotein)
- TRIO (trio Rho guanine nucleotide exchange factor)
- KRT18 (keratin 18)
- ITGB1 (integrin subunit beta 1)
- PLEC (plectin)
- LOC112694756 (uncharaterized LOC112694756)
- BCAR3 (BCAR3 adaptor protein, NSP family member)
- RUNX1 (RUNX family transcription factor 1)
- DSG2 (desmoglein 2)
- DCBLD2 (discoidin, CUB and LCCL domain containing 2)
- H1-0 (H1.0 linker histone)
- SEPTIN9 (septin 9)
- DDX5 (DEAD-box helicase 5)
- CTNNA1 (catenin alpha 1)
- WWC1 (WW and C2 domain containing 1)
- FNDC3B (fibronectin type III domain containing 3B)
- MYOF (myoferlin)
- CANX (calnexin)
- PHLDB2 (pleckstrin homology like domain family B member 2)
- RNF213 (ring finger protein 213)
- SPTBN1 (spectrin beta, non-erythrocytic 1)
- EMP1 (epithelial membrane protein 1)
- SVIL (supervillin)
- CD44 (CD44 molecule (IN blood group))
- MAL2 (mal, T cell differentiation protein 2)
- FLNB (filamin B)
- CD59 (CD59 molecule (CD59 blood group))
- CTNND1 (catenin delta 1)
- EEF2 (eukaryotic translation elongation factor 2)
- TM4SF1 (transmembrane 4 L six family member 1)
- TGM2 (transglutaminase 2)
- B4GALT5 (beta-1,4-galactosyltransferase 5)
- OSMR (oncostatin M receptor)
- MKI67 (marker of proliferation Ki-67)
- PGK1 (phosphoglycerate kinase 1)
- PCLO (piccolo presynaptic cytomatrix protein)
- TNIP1 (TNFAIP3 interacting protein 1)
- RIMKLB (ribosomal modification protein rimK like family member B)
- SMURF2 (SMAD specific E3 ubiquitin protein ligase 2)
- SMYD3 (SET and MYND domain containing 3)
- LMO7 (LIM domain 7)
- ERC2 (ELKS/RAB6-interacting/CAST family member 2)
- NPEPPS (aminopeptidase puromycin sensitive)
- AFDN (afadin, adherens junction formation factor)
- APLP2 (amyloid beta precursor like protein 2)
- FAM3C (FAM3 metabolism regulating signaling molecule C)
- ERRFI1 (ERBB receptor feedback inhibitor 1)
- DSCAM (DS cell adhesion molecule)
- ITGA3 (integrin subunit alpha 3)
- EFNA5 (ephrin A5)
- APP (amyloid beta precursor protein)
- EHF (ETS homologous factor)
- PARP14 (poly(ADP-ribose) polymerase family member 14)
- MAP4K4 (mitogen-activated protein kinase kinase kinase kinase 4)
- TNFRSF21 (TNF receptor superfamily member 21)
- HDLBP (high density lipoprotein binding protein)
- IQGAP1 (IQ motif containing GTPase activating protein 1)
- HSPA5 (heat shock protein family A (Hsp70) member 5)
- NAV2 (neuron navigator 2)
- TXNIP (thioredoxin interacting protein)
- HSP90B1 (heat shock protein 90 beta family member 1)
- DYNC1H1 (dynein cytoplasmic 1 heavy chain 1)
- EGFR (epidermal growth factor receptor)
- KRT8 (keratin 8)
- UBE2H (ubiquitin conjugating enzyme E2 H)
- ASAP2 (ArfGAP with SH3 domain, ankyrin repeat and PH domain 2)
- ACTN4 (actinin alpha 4)
- H1-10 (H1.10 linker histone)
- EPCAM (epithelial cell adhesion molecule)
- SIPA1L1 (signal induced proliferation associated 1 like 1)
- EEF1A1 (eukaryotic translation elongation factor 1 alpha 1)
- ZFAND3 (zinc finger AN1-type containing 3)
- ARHGAP26 (Rho GTPase activating protein 26)
- CTNNB1 (catenin beta 1)
- CD2AP (CD2 associated protein)
- RPL3 (ribosomal protein L3)
- YWHAZ (tyrosine 3-monooxygenase/tryptophan 5-monooxygenase activation protein zeta)
- LPP (LIM domain containing preferred translocation partner in lipoma)
- HIF1A (hypoxia inducible factor 1 subunit alpha)
- JMJD1C (jumonji domain containing 1C)
- DST (dystonin)
- H1-4 (H1.4 linker histone, cluster member)
- PARP4 (poly(ADP-ribose) polymerase family member 4)
- PABPC1 (poly(A) binding protein cytoplasmic 1)
- EIF3A (eukaryotic translation initiation factor 3 subunit A)
- SPATS2L (spermatogenesis associated serine rich 2 like)
- NRIP1 (nuclear receptor interacting protein 1)
- ATP11A (ATPase phospholipid transporting 11A)

Decreased expression (100):
RPL35A, HMGA1, FTL, PTMA, FTH1, TMSB10, RPL31, RPS6, RPS8, IGFBP3, RPS13, RPL37A, RPS23, POTEF, RPS19, RPS29, RPL9, WFDC2, EIF1, INTS6, RPS10, PPDPF, TPT1, RPS25, RPS14,
F3, HLA-A, RPLP1, RPS20, RAB7A, RPS27, RPL34, RPS15, MAP3K13, RPL11, RPS16, CLDN4, ACTG1, SYT14, RPS17, ABHD3, HLA-B, EGR1, RPL30, RPL28, IFITM3, ENO2, ATP5F1B, BTG1, TIMP2,
UQCRB, RPS27A, RPL27, RABGEF1, RPS11, CAMK2N1, BLZF1, RPLP2, RPL15, RPL12, VEGFA, TPM4, S100A11, PSMA7, ARL6IP5, ZMIZ2, ATF4, GGNBP2, IGF2, SQSTM1, TMBIM1, RPL36A, KPNB1, EIF2S2, RPL39,
RPL7A, PHLDA1, LRRC23, MMP7, YWHAB, KMT2E, RBPJ, DAPK1, RPS28, RPL10A, COX7C, KDM5B, RARRES1, ZFP36L1, HMGB1, ISG15, SHISA5, CTSD, ATP6V0C, IFITM1, FUT8, RPL37, UBA52, JUP, TBCA

Gene list: Lidocaine (hydrochloride)_Panc 03.27
Lidocaine (hydrochloride) perturbation in Panc 03.27 cell line (Tahoe Therapeutics)
